# CPC014 PC3 6H-ei-231-10.0

Organism: Homo sapiens
Source: Enrichr library LINCS L1000 Chem Pert
Set type: genes differentially expressed after treatment with a drug or compound
Resource: https://clue.io/

Up-regulated or higher (38):
- AKR1C3 (aldo-keto reductase family 1 member C3)
- ANGPT2 (angiopoietin 2)
- ATP5PF (ATP synthase peripheral stalk subunit F6)
- CLIP1 (CAP-Gly domain containing linker protein 1)
- CTSL (cathepsin L)
- DICER1 (dicer 1, ribonuclease III)
- DPF2 (double PHD fingers 2)
- DTNA (dystrobrevin alpha)
- EPS8L1 (EPS8 signaling adaptor L1)
- GYS1 (glycogen synthase 1)
- HAVCR1 (hepatitis A virus cellular receptor 1)
- ICA1 (islet cell autoantigen 1)
- IDH3A (isocitrate dehydrogenase (NAD(+)) 3 catalytic subunit alpha)
- ITGB1BP1 (integrin subunit beta 1 binding protein 1)
- ITGBL1 (integrin subunit beta like 1)
- KRIT1 (KRIT1 ankyrin repeat containing)
- L1CAM (L1 cell adhesion molecule)
- LOC100508797
- MOG (myelin oligodendrocyte glycoprotein)
- MPZL1 (myelin protein zero like 1)
- NFKBIB (NFKB inhibitor beta)
- NPHS1 (NPHS1 adhesion molecule, nephrin)
- NPHS2 (NPHS2 stomatin family member, podocin)
- NRIP3 (nuclear receptor interacting protein 3)
- P2RY13 (purinergic receptor P2Y13)
- PAX4 (paired box 4)
- PLCE1 (phospholipase C epsilon 1)
- PLEKHH3 (pleckstrin homology, MyTH4 and FERM domain containing H3)
- PSMD10 (proteasome 26S subunit, non-ATPase 10)
- PTPN21 (protein tyrosine phosphatase non-receptor type 21)
- RBKS (ribokinase)
- RECK (reversion inducing cysteine rich protein with kazal motifs)
- RTN3 (reticulon 3)
- STUM (stum, mechanosensory transduction mediator homolog)
- TCP11L1 (t-complex 11 like 1)
- ZKSCAN4 (zinc finger with KRAB and SCAN domains 4)
- ZNF329 (zinc finger protein 329)
- ZNF33B (zinc finger protein 33B)

Down-regulated or lower (20):
TIAM1, ELAVL1, CUL9, ABCE1, CRIPT, CDH4, FXR1, OXCT1, ASAP3, TERF2IP, AKR1C1, CLINT1, CPSF6, DSN1, EIF2B3, CNOT6, EAF2, ADGRE5, GULP1, HEMK1
